Organism: Homo sapiens
Source: Harmonizome dataset LINCS L1000 CMAP Signatures of Differentially Expressed Genes for Small Molecules
Set type: small molecule perturbation
Association: gene-small molecule associations by differential expression of gene following small molecule perturbation
Measurement: gene expression by L1000 assay

Increased expression (5):
- 1060P11.3
- AKR1C2 (aldo-keto reductase family 1 member C2)
- AKR1C3 (aldo-keto reductase family 1 member C3)
- ITPR1 (inositol 1,4,5-trisphosphate receptor type 1)
- TSPAN8 (tetraspanin 8)

Decreased expression (20):
ARL4C, CPE, CX3CR1, CXCL10, CXCL13, GABRE, GPM6B, HLA-DQA1, LPL, MMD, PTPRC, RTN2, SCGB1D2, SCGB2A1, SHB, SNAI2, SNX7, TES, TGFBI, TMEM176B

Gene list: BRD-K53545112_CNQX disodium salt_MCF7_6.0_h_10.0_um
